CPC018 MCF7 6H-inca-6-10.0
Homo sapiens, Enrichr library LINCS L1000 Chem Pert

Set type: genes differentially expressed after treatment with a drug or compound
Resource: https://clue.io/

Up-regulated or higher (68):
AAK1, AASS, ABCA5, ADH5, AICDA, ALDOB, AMT, AMZ2, ARHGAP26, ARL6IP1, ATP2B3, BHLHE40, CACNG5, CAPRIN1, CASKIN2, CCR9, CD44, CDHR1, CLEC16A, CRYGB, CRYGC, CYLD, DICER1, DNAI2, DNMT1,
DNTTIP2, DTL, EIF4B, ERLIN1, ESR1, FOXC2, HDC, HEMK1, HOMER2, HSPH1, IFNA2, IGHM, KAT6B, KAT7, KHDRBS3, LAP3, MELK, NALF2, NPEPL1, NR0B1, NR0B2, NRP2, PACSIN2, PLEKHH3, PNMA2,
POLD4, PRPF18, PRY, PTK2B, RECK, REEP4, REEP5, RPA1, RREB1, SH3BP5, SOX11, TCP11L1, TMEM258, TRAM2, TSPAN3, UBQLN2, UTP14A, ZNF586

Down-regulated or lower (18):
CBLB, CCDC33, CCDC40, CLEC7A, COCH, COX7C, CTNNA1, DICER1, EIF5A, GOLGA1, HBS1L, HTR3A, NOP14-AS1, NTRK2, POLE2, RADX, RETREG2, TRIB1
